# CPC001 VCAP 6H-rg-13022-10.0

Organism: Homo sapiens
Source: Enrichr library LINCS L1000 Chem Pert
Set type: genes differentially expressed after treatment with a drug or compound
Resource: https://clue.io/

Up-regulated or higher (17):
AKAP13 ATP13A3 BEND5 CPOX FKBP1A HOMER2 MAP2K2 MEIS3P1 MMP2 MT1G MTMR7 NBR1 NCR3 NPHS1 NPHS2 RXYLT1 SMNDC1

Down-regulated or lower (18):
LMO4 AXIN1 GNB5 POLD4 KYAT3 OXA1L CLEC7A ASS1 CSTF1 NOTCH1 DSG2 PROM1 PPP2R5B EIF5A IKBKB CASP2 ABCE1 OXCT1
